LJP005 HS578T 3H-NVP-BEZ235-0.12
Homo sapiens, Enrichr library LINCS L1000 Chem Pert

Set type: genes differentially expressed after treatment with a drug or compound
Resource: https://clue.io/

Up-regulated or higher (58):
AMIGO2, ARID5B, ATF3, CBLB, CCNG2, CDKN1A, CDKN1C, CFD, CHI3L1, CRABP1, DAB2, DDIT3, DEPP1, DUSP6, EAF2, EGR1, FOSB, FST, GADD45A, GADD45B, GAS1, GBP2, GPRC5B, HBP1, IER3,
IGFBP1, KLF4, KLF6, KLHL21, KRT81, LGR4, LHX2, MAOB, MARCKS, MDK, MS4A1, NFIB, NOTCH2NLA, NTRK2, PCK1, PEG10, PIM1, SELENOP, SGCE, SMAD3, SNX11, SRPX, STX1A, STX7, SULT1C2,
TANK, TFAP2A, TM4SF1, TXNIP, VNN1, VTCN1, ZNF185, ZNF292

Down-regulated or lower (57):
TNNC1, HSPA2, KRT13, CEACAM1, QPCT, RAB25, RPP38, VCAN, EIF5A, SPRED2, ENO2, MMP7, MMP9, TSPYL5, BCHE, AQP3, IFITM3, DES, NEFL, YWHAB, PID1, FXYD6, KRT19, CEACAM6, NFKBIA,
CCND2, CYP4B1, RRS1, LEF1, MXRA7, DDIT4, HSPA1A, PPP1R3C, FABP6, NETO2, GZMB, CEACAM5, WFDC2, HSPB8, MUC4, FBLN1, NDN, PGAM1, IFITM1, GSTT1, MMP12, CYP2B7P, MSRB2, COXFA4L2, ALDH1A2,
BAG2, HBB, PRKCB, CDC25A, PRDX2, S100A2, CTSH
